Organism: Mus musculus
Source: Enrichr library RNA-Seq Disease Gene and Drug Signatures from GEO
Set type: genes differentially expressed between conditions of a GEO RNA-seq study
Resource: http://www.ncbi.nlm.nih.gov/geo/

Up-regulated or higher (496):
Slc3a2, Igsf21, Slc25a4, Tecr, Lmtk3, Rpl6, Gdpd5, Grina, Sdc3, Prkar1b, Kcnt1, Vstm2l, Thra, Cadm4, Ewsr1, Kl, Scg3, Pebp1, Calb1, Cfl1, Tpm1, Uchl1, Cpe, Bag6, Sqstm1,
Slc1a3, Mapk3, Tubb4a, Ppp1r1b, Rasgrp2, Ensa, Dtnb, Hk1, Nrgn, Cdipt, Zdhhc8, Pitpnm1, Dgkz, Apoe, Rrp1, Scg5, Cygb, Kctd17, Safb, Cenpb, Eef2, Setd3, Ldha, Lamp1, Rbck1,
Prkaca, Rps6ka4, Rnf208, Tmbim6, Pcbp1, Pcsk2, Dctn2, Kcnip2, Gm12918, Thy1, Lmo3, Mllt11, Grin1, AC152063, Ace, Nsmf, Slc17a7, Rgs8, Rps3a1, Scg2, Tomm70a, Spock2, Slc22a17, Srsf5, Sirt2,
Got1, Galnt16, Mid1ip1, Atp5f1a, Akt1, Rasd2, App, Sptbn4, Stk25, Crtc1, Gapdh, Rgs9, Otub1, Resp18, Pld3, Usp11, Ppfia3, Cers1, Scd2, Trnp1, Ptms, Cox8a, Snap47, Pcp4l1, Atp1b2,
Hap1, Eef1a1, Scn1b, Naa60, Atp6v0e2, Pfkl, Ubb, Arel1, Actb, Sparcl1, Rps2, Selenow, Phactr1, Kif5a, Tbc1d9b, Klc1, Mbp, Ankrd13b, Tubb3, Maged1, Vdac1, Ddx17, Dctn1, Zfp523, Tpi1,
Cirbp, Syt3, Rhob, Rbm3, Myl12b, Cend1, Prnp, Tceal5, Atp6v0a1, Dlgap3, Cox6a1, Rell2, Syn1, Fus, Zwint, Slc25a22, Gnai2, Snn, Clip3, 6430548M08Rik, Rab3b, Lypd1, Vdac2, Dync1h1, Nucleolin,
Gnl1, Brsk1, Pink1, Arl8a, Prrc2b, Fto, Stmn4, Ap2m1, Pgrmc1, Rtcb, Vdac3, Cbarp, Nop53, Itm2c, Mtch1, Pgk1, Jund, Syt5, Cnih2, Slc25a23, Copg1, Tuba1b, Scaf1, Dusp14, Scrn1,
Rpl7a, Tmem132a, Agap3, Rnf10, Nisch, Sf3b2, Eno2, Rxrg, Strn4, Rprml, Stmn1, Bsg, Lrrc4b, Uba1, Ski, Atp1a3, Bex2, AC149090, Phyhip, Basp1, Arf1, Bcan, Sncb, Eml2, Hcn2,
Cox4i1, Strip2, C1qtnf4, Caln1, Ubc, Tubb5, Jph3, Ncs1, Pfkp, Cacna2d2, Rpl10, Palm, Gdi1, Ndufv1, Tmod1, Ctxn1, Mapk8ip3, Enpp2, Susd4, Map7d1, Pcdhga8, Atp9a, Ppp2r2d, Skil, Atp6v0d1,
Atxn10, Lars2, Syt11, Pgam1, Scamp5, Caly, Slc32a1, Nrsn2, Smpd3, Tyro3, Ephb6, Chgb, Gad2, Kcnj4, Eif3f, Psap, Pkm, Os9, Pygb, Capzb, Atp1b1, Grik5, Mdh2, Syp, Atp6v1g2,
Nrxn2, Gm10123, Psd, Srrm2, Gsk3a, Fads1, Cpne6, Myh10, Cdc42bpb, Atp6v1e1, Gap43, Syn2, Ppp2r5b, Sh3glb2, Neurl1a, Dlg2, Tmem259, Fbxo31, Pik3r2, Agap2, mt-Nd5, Tsc22d1, Map1a, Trank1, Pfkm,
Camk2b, Syt7, Rtn1, Cabp1, Gas6, Gad1, Rnf187, Rasl10b, Mdh1, Rsrp1, Plppr2, Epn1, Gng7, Col6a1, Csnk1g2, Ache, Hnrnpu, Mapre3, Gng3, Eef1g, Ube2m, Dpp6, Leng8, Atp6v1d, Ckb,
Tef, Gpr162, Atp6v0c, Oaz1, Plxnd1, Gnas, Slc6a11, Stmn2, Bex3, Wfs1, Adgrb2, Dgat2, Mapk8ip2, Pea15a, Nr4a1, Igf2, Tmem179, Pmepa1, Rplp2, Tomm20, Ppp3ca, Ddn, Klhdc3, Cd81, Ttr,
Shank3, Actr1b, Eif4h, Adgrg1, Actn2, Eef1a2, Apbb1, Mlf2, Rpl8, Cltb, Aldoa, Snrnp70, Dnm1, Hrh3, Kcnab2, Chga, Cdh13, Tkt, Nnat, Aamp, Rap1gap, Wdr6, Pitpnm2, Tmsb10, Rab3a,
Lgi2, Rpl4, mt-Cytb, Dclk3, Fdps, Prpf19, Ttc9b, Cbx6, Ttyh1, Ppp1r2, Chd3, Meis2, Smarcd1, Nrbp2, Cnbp, Celf4, Dnajc7, Slc6a6, Stxbp1, Podxl2, Rpl7, Rpl29, Ctbp1, C2cd2l, Nap1l5,
Cox6b1, Pltp, Fhl1, Morf4l1, D430019H16Rik, Ankrd63, Atp13a2, Mgat4b, Vamp2, Rbfox3, Pcbp2, Timp2, Pnck, Pde2a, Col9a3, Ube2v1, Oaz2, Prrc2a, Cspg5, Ncan, Cacnb3, Msmo1, Snhg11, Slc38a10, Aplp1,
Ftl1, Camk2a, Tspoap1, Rps27a, Matk, Hmgn2, Arhgef4, Ptprn, Snrpn, Tmem130, Fdft1, Zcchc12, Ppp2r1a, Sparc, Atp6v1b2, Crip2, Adgrl1, Prrt2, Uqcrc1, St8sia3, Svop, Tmem191, Rpl23a, Aco2, Zmiz2,
Atp5f1b, Kif1a, Sdha, Plk2, Rasal1, mt-Co1, Gpi1, Actg1, Kifc2, Rasgrf1, Ly6h, Brd2, 2310022B05Rik, Tbc1d8, Sez6, Got2, Wbp2, mt-Nd6, Baiap3, Sptan1, Tspan3, Rundc3a, Nsg2, Dusp26, H3f3b,
Akr1a1, Rtn2, Nlgn2, 5031439G07Rik, Habp4, Celf3, Tcf25, Calb2, Rps4x, Ddr1, Vcp, Eno1, Cnp, Ddb1, Slc25a5, Sik3, Gramd1a, Tbc1d16, Smarcd3, Abat, Sall2, Rem2, Gaa, Adora2a, Drd2,
Tle5, Pcsk1n, Ptprs, Sv2c, Cap1, Tmsb4x, Glud1, St6galnac6, Ddx24, Tubb2a, Atp5pb, Adcy5, Rps6-ps4, Fkbp1a, Rpl3, Prkcz, Gnb2, Chst1, Jph4, Csdc2, Ldb1

Down-regulated or lower (497):
Btbd8, Aak1, Abi2, Ablim2, Acsl3, Actr2, Adcy1, Add1, Add2, Agtpbp1, Ahcyl1, Ahsa1, AI593442, Akap11, Akap6, Ank2, Anks1b, Ano3, Ap1s1, Ap2b1, Apc, Aplp2, Apod, Arf3, Arhgap20,
Arhgap32, Arhgap35, Arhgef9, Arih1, Arl8b, Arpp19, Arpp21, Ash1l, Nat8l, Atp2a2, Atp2b1, Atp2b2, Atp2b4, Atp6ap2, Atp6v1a, Atp6v1c1, Atp8a1, Atrnl1, Atrx, Azin1, Bsn, Btbd1, Btbd3, Bzw1, C1qa,
C1qb, Cab39, Cacna2d1, Cacnb4, Cacng3, Cadm2, Cadps, Calm1, Calm2, Calr, Camk2n1, Camk4, Camkk2, Camsap2, Canx, Cap2, Caprin1, Ca11, Ccnd2, Cct3, Cdc42bpa, Cdc50a, Cdk17, Cdk2ap1, Chchd2,
Chn1, Chordc1, Clstn1, Cltc, Clu, Cnksr2, Cobl, Coro2b, Cplx2, Crk, Crocc, Cryab, Csnk1a1, Csrp1, Cst3, Ctnnd2, Cx3cl1, Cyfip2, Cyld, Cyria, Ilrun, D430041D05Rik, D5Ertd579e, Dclk1, Ddx3x,
Dennd5b, Dgkb, Dio2, Diras2, Dlg1, Dlgap1, Dmtn, Dmxl2, Dnaja1, Dnaja2, Dnajb5, Dnajc5, Dnajc6, Dock4, Dpp8, Dpy19l1, Dpysl2, Drd1, Dst, Dusp3, Edil3, Efr3a, Egr1, Eif1ax, Eif4a2,
Eif4g2, Enc1, Epdr1, Epha4, Eps15, Etnk1, Etv5, Extl3, Fam107a, Fam168b, Fam171b, Fbxl16, Fbxo11, Fkbp4, Fmnl1, Foxp1, Frrs1l, Fth1, Fut9, G3bp2, Gabbr1, Gabbr2, Gabra1, Gabra4, Gabrb2,
Gabrg2, Gas7, Gda, Gfap, Gfod1, Ghitm, Git1, Glrb, Glrx3, Gls, Glul, GM15662, Mtrnr2l7, Gm8355, Gmfb, Gnai1, Gnaq, Gnb1, Gnb5, Gpm6a, Gpm6b, Gpr158, Gpr26, Gpr88, Gpx1,
Gpx4, Gramd1b, Gria2, Grin2a, Grin2b, Grm5, Gsk3b, Gstm5, Hapln4, Hbb-bs, Herc3, Hivep1, Hivep2, Hnrnpa2b1, Hnrnpa3, Hnrnpc, Hnrnpul2, Homer1, Hpca, Hpcal4, Hras, Hsd17b12, Hsp90aa1, Hsp90ab1, Hsp90b1,
Hspa12a, Hspa4, Hspa4l, Hspa5, Hspa8, Hspd1, Hspe1, Hsph1, Ina, Ipcef1, Ipo7, Itpr1, Jak1, Kalrn, Kcna2, Kcnab1, Kcnb1, Kcnh7, Kcnip3, Kcnj3, Kcnq2, Kidins220, Kif1b, Kif21a, Kif5b,
Kif5c, Klf13, Kpna1, Krt9, Ldhb, Lgi1, Lmtk2, Lpgat1, Luzp1, Luzp2, Lzts3, Madd, Mal, Man1a2, Map1b, Map2, Map2k4, Map9, Mapk10, Marf1, Mast3, Mat2b, Matr3, Mef2c, Megf9,
Mical2, Mlec, Mmp17, Mobp, Morf4l2, Mpdz, mt-Nd1, mt-Nd4, Mt2, Mt3, Mtpn, Myo5a, Myo9a, Naa50, Napb, Ncald, Ncdn, Nckap1, Ncor1, Ndfip1, Ndrg4, Necab1, Nedd4, Nefl, Nefm,
Neto2, Nptn, Nptx1, Nptxr, Npy, Nr2c2, Nrcam, Nrn1, Nrsn1, Nrxn1, Nrxn3, Nucks1, Oga, Ogfrl1, Opcml, Osbpl1a, Osbpl8, Oxr1, P4ha1, Pafah1b1, Pak1, Pclo, Pcp4, Pde10a, Pde1b,
Pdia3, Pdia4, Pdia6, Pdp1, Pdpk1, Pex5l, Pfdn5, Pgm2l1, Phb1, Phf24, Pja2, Plcb1, Plcxd2, Plekhb1, Plp1, Plppr4, Plxna2, Ppm1e, Ppm1h, Ppm1l, Ppp1ca, Ppp1cb, Ppp3cb, Ppp3r1, Prdm2,
Prepl, Prkacb, Prkar1a, Prkca, Prkcb, Prkce, Psd3, Pten, Ptgds, Ptges3, Ptn, Ptpn3, Ptpn4, Ptpn5, Ptprd, Ptprn2, Pum2, Purb, Qki, R3hdm1, R3hdm2, Rab14, Rab15, Rab6a, Rab6b,
Rack1, Ralgapa1, Ranbp2, Rap1gap2, Rap1gds1, Rbfox1, Rcan2, Reps2, Rgs7bp, Rhobtb2, Rims1, Rims3, Rmnd5a, Rnf11, Rnf112, Rock2, Rph3a, Rpl10-ps3, Rpl13a, Rpl17, Rpl23a-ps3, Rpl31, Rpl41, Rpl9, Rplp1,
Rps14, Rps18, Rps19, Rps24, Rps3, Rps6, Rpsa, Rtn4, Ryr2, Sbno1, Scn1a, Scn2a, Scn2b, Scn3b, Scn4b, Scn8a, Sec14l1, Secisbp2l, Sel1l, Selenop, Selenot, Sema7a, Serinc1, Serpini1, Setd7,
Sfxn1, Sgsm1, Sgtb, Sh2d5, Sh3gl2, Shank1, Shisa7, Sipa1l1, Sirpa, Skp1, Slc12a5, Slc12a6, Slc1a2, Slc24a2, Slc24a3, Slc38a2, Slc39a10, Smap1, Smarca2, Smim10l1, Smim13, Snap25, Snap91, Socs5, Socs7,
Son, Sorl1, Sort1, Sphkap, Spin1, Spire1, Spred1, Spred2, Spred3, Sptbn1, Sptbn2, Srgap3, Srpk1, Srpk2, Sst, St13, Stip1, Strbp, Stt3b, Stx1b, Sub1, Sv2b, Syne1, Syngr1, Synj1,
Synj2, Syt1, Syt13, Tac1, Tagln3, Tanc2, Taok1, Tardbp, Tcaf1, Tcf4, Tlcd4, Tmem132b, Tmem33, Tmem50b, Tmod2, Tnks2, Tnr, Tppp, Tpt1, Trf, Trim2, Trim37, Trim44, Trim9, Tspan5,
Tspan7, Tspyl4, Ttc3, Ttll7, Ube2d3, Ube2n, Ubl3, Uhmk1, Unc13a, Unc80, Usp31, Usp32, Usp33, Usp9x, Vgf, Vsnl1, Xbp1, Ywhag, Zbtb18, Zfr, Zmynd8, Zfp106

Set: Haloperidol Striatum GSE67750
Study: GSE67750
